Gene list: Down-regulated Genes In LPS, TAT, Or DAQ Activated Microglia PMID16384912
Species: Homo sapiens
Database: Enrichr library HDSigDB Human 2021
Study: PMID:16384912
Set type: gene signatures collected for Huntington's disease research
Resource: https://www.hdinhd.org/

Genes (81):
- ABCD2 (ATP binding cassette subfamily D member 2)
- ACOT1 (acyl-CoA thioesterase 1)
- ACOT2 (acyl-CoA thioesterase 2)
- AICDA (activation induced cytidine deaminase)
- ASB10 (ankyrin repeat and SOCS box containing 10)
- B4GALT4 (beta-1,4-galactosyltransferase 4)
- BCL7A (BAF chromatin remodeling complex subunit BCL7A)
- CASTOR2 (cytosolic arginine sensor for mTORC1 subunit 2)
- CASTOR3P (CASTOR family member 3, pseudogene)
- CD200R1 (CD200 receptor 1)
- CD200R1L (CD200 receptor 1 like)
- CD93 (CD93 molecule)
- CNR2 (cannabinoid receptor 2)
- CROT (carnitine O-octanoyltransferase)
- DEPTOR (DEP domain containing MTOR interacting protein)
- DUSP6 (dual specificity phosphatase 6)
- DUSP7 (dual specificity phosphatase 7)
- ELK3 (ETS transcription factor ELK3)
- ELOVL6 (ELOVL fatty acid elongase 6)
- EPS8 (EGFR pathway substrate 8, signaling adaptor)
- ESR1 (estrogen receptor 1)
- FHOD1 (formin homology 2 domain containing 1)
- FRMD4B (FERM domain containing 4B)
- GPR160 (G protein-coupled receptor 160)
- GPR183 (G protein-coupled receptor 183)
- HDAC9 (histone deacetylase 9)
- HPGDS (hematopoietic prostaglandin D synthase)
- IL33R (interleukin 33 receptor)
- ITGA6 (integrin subunit alpha 6)
- ITPKB (inositol-trisphosphate 3-kinase B)
- KANK2 (KN motif and ankyrin repeat domains 2)
- KCTD12 (potassium channel tetramerization domain containing 12)
- KDR (kinase insert domain receptor)
- KIFC3 (kinesin family member C3)
- KLHL6 (kelch like family member 6)
- LRRK1 (leucine rich repeat kinase 1)
- LYL1 (LYL1 basic helix-loop-helix family member)
- MAN2B1 (mannosidase alpha class 2B member 1)
- MBD4 (methyl-CpG binding domain 4, DNA glycosylase)
- MEF2C (myocyte enhancer factor 2C)
- MICAL1 (microtubule associated monooxygenase, calponin and LIM domain containing 1)
- MR1 (major histocompatibility complex, class I-related)
- NAV1 (neuron navigator 1)
- NFATC2 (nuclear factor of activated T cells 2)
- NFIA (nuclear factor I A)
- NOSTRIN (nitric oxide synthase trafficking)
- NPTXR (neuronal pentraxin receptor)
- OGFRL1 (opioid growth factor receptor like 1)
- OLFM1 (olfactomedin 1)
- OPRM1 (opioid receptor mu 1)
- P2RY1 (purinergic receptor P2Y1)
- PDE7B (phosphodiesterase 7B)
- PRKACB (protein kinase cAMP-activated catalytic subunit beta)
- RAB3IL1 (RAB3A interacting protein like 1)
- RASA3 (RAS p21 protein activator 3)
- RASGRF2 (Ras protein specific guanine nucleotide releasing factor 2)
- RASGRP3 (RAS guanyl releasing protein 3)
- RASSF2 (Ras association domain family member 2)
- RBL2 (RB transcriptional corepressor like 2)
- RGS18 (regulator of G protein signaling 18)
- RGS2 (regulator of G protein signaling 2)
- RIN2 (Ras and Rab interactor 2)
- RNASEL (ribonuclease L)
- RNF121 (ring finger protein 121)
- RTN4RL1 (reticulon 4 receptor like 1)
- S1PR1 (sphingosine-1-phosphate receptor 1)
- SBK1 (SH3 domain binding kinase 1)
- SESN1 (sestrin 1)
- SGSH (N-sulfoglucosamine sulfohydrolase)
- SIPA1 (signal-induced proliferation-associated 1)
- SOX4 (SRY-box transcription factor 4)
- ST6GAL1 (ST6 beta-galactoside alpha-2,6-sialyltransferase 1)
- ST8SIA4 (ST8 alpha-N-acetyl-neuraminide alpha-2,8-sialyltransferase 4)
- TBC1D4 (TBC1 domain family member 4)
- TENM4 (teneurin transmembrane protein 4)
- TGFBR2 (transforming growth factor beta receptor 2)
- TIMP2 (TIMP metallopeptidase inhibitor 2)
- WDR7 (WD repeat domain 7)
- WWP1 (WW domain containing E3 ubiquitin protein ligase 1)
- ZDHHC14 (zDHHC palmitoyltransferase 14)
- ZFAND4 (zinc finger AN1-type containing 4)
